Organism: Homo sapiens
Source: Enrichr library Sciplex Drug Perturbation Signatures 2025
Set type: genes differentially expressed after treatment with a drug or compound
Resource: https://jaspar.elixir.no/

Up-regulated or higher (499):
AAK1, ABHD3, ACADM, ACLY, ACTG1, ACVR1, ADAM17, ADAMTS14, ADAMTS6, ADARB1, AFF1, AFG1L, AIFM1, AK1, AK2, AKAP8L, ALS2, ANK1, ANKRD11, ANKRD13C, ANKRD17, AP1G1, AP2A2, AP2B1, AP3D1,
APRT, ARAP1, ARHGAP6, ARID1B, ARMC8, ASH2L, ASXL1, ATAD2, ATG10, ATG5, ATM, ATRX, AZIN2, BAZ1B, BCR, BICD1, BIRC6, BLVRB, BMP2K, BRCA1, BRD1, BRIP1, BRWD1, BST2, BTBD7,
BUD23, BZW2, C2CD5, CBL, CCDC12, CCDC138, CCDC32, CCNG1, CD46, CD58, CDC42BPA, CDC45, CDH12, CEP152, CEP85L, CHD1, CHD4, CHD8, CHORDC1, CHST11, CILP, CLEC16A, CLIC4, CLOCK, CMIP,
CNOT2, CNOT4, CNTNAP2, COG4, COG5, COPB2, COPG2, CORO1B, COX15, CPEB4, CRY1, CSNK1A1, CTCF, CTDSPL2, CTPS2, CUL1, CUX1, CYRIB, DAGLB, DCP1A, DDX56, DENND4A, DGLUCY, DHRS7B, DHX29,
DIP2A, DIP2B, DMWD, DNAH14, DNAJC1, DRC8, DYM, DYNC1H1, DYRK1A, EDEM3, EEA1, EEF2, EFTUD2, EHD2, EHMT1, EIF2AK4, EIF3B, EIF3H, EIF4EBP2, EMSY, ENSA, EPB41, EPHB4, EPS15, ESYT2,
EXOC1, EZH1, EZH2, EZR, FAM13A, FAM13B, FAM222B, FAM78A, FANCI, FANCL, FARS2, FASTKD1, FAXDC2, FBXO9, FGF13, FHIT, FOXN2, FOXP1, FRRS1, GABRG3, GAD1, GALNT10, GALNT2, GALNTL6, GCLM,
GDA, GDI2, GFUS, GGNBP2, GIGYF2, GNAQ, GNB1, GNPDA1, GOLM2, GPATCH8, GRAP2, GRSF1, GRTP1, GSE1, GTF2I, GUSB, GYS1, H2AC6, H2AZ2, H3-3B, HADHA, HBG1, HBS1L, HDAC4, HECTD4,
HELZ, HERC2, HINT1, HPRT1, HS2ST1, HSPD1, HUWE1, IGF2BP2, IGSF1, ILF3, IMMT, ING5, INTS7, ITFG1, ITSN2, JARID2, JUP, KAT6B, KDM2B, KDM4C, KIAA0232, KIF13A, KIF18B, KMT2E, KPNA6,
KRT81, KSR1, LARP1, LEPROT, LIN52, LIN54, LMBR1, LMLN, LPIN2, LRBA, LRCH3, LSR, LTAP1, MACF1, MACO1, MAD1L1, MAML1, MAML2, MAP3K20, MAP4, MAP4K3, MARCHF7, MAU2, MBD4, MECP2,
MEF2A, MEIOB, MFSD12, MGAT5, MGME1, MICU1, MIMS2, MITF, MLLT10, MLXIP, MOB1B, MRPL20, MRTFA, MTHFR, MTOR, MYH9, MYO1D, MYO3B, MYO9A, NAA25, NBAS, NCAPG, NCKAP1, NCOA1, NCOA3,
NCOA6, NCOR1, NDUFS1, NEBL, NFATC2IP, NFIA, NFIX, NMNAT1, NOL10, NPLOC4, NPTN, NR6A1, NRDC, NSD2, NSD3, NSMCE2, NSUN4, NUMB, NUP133, NUP205, OAZ1, OLA1, ORC3, ORC4, OSBP,
OXCT1, OXNAD1, PARD3, PARD3B, PARVB, PCED1B, PCGF6, PDPK1, PDPR, PEAK1, PEX14, PGPEP1, PHF14, PHF20, PHF21A, PHIP, PHTF2, PIEZO1, PIP5K1A, PKN3, PLEC, PLEKHM2, PNISR, POGZ, POLK,
POM121C, PPM1E, PPM1F, PPM1H, PPP1R12A, PPP1R21, PPP6R3, PRAME, PRC1, PRELID1, PRELID2, PRIM2, PRKAR2A, PRKAR2B, PRKCA, PRKCB, PRMT7, PRPSAP1, PRR16, PRRC2B, PRRC2C, PSMD8, PSPC1, PTH2R, PTK2,
PTPN11, PUM1, PUS7, R3HDM1, RAB10, RAB11FIP3, RAB22A, RAB2A, RAB8B, RABGAP1L, RABL6, RAPGEF2, RARS1, RARS2, RB1CC1, RBBP4, RBM20, RBM39, RERE, REV1, RFX3, RICTOR, RNF10, RNF145, RNGTT,
ROCK2, RPL15, RPL5, RPRD1A, RPS21, RPS6, RTCB, RTN3, SAE1, SAFB, SAP130, SCMH1, SCN9A, SEC24B, SEC24D, SEC63, SEL1L3, SENP6, SEPTIN11, SEPTIN6, SERINC5, SETD2, SETX, SF3B1, SFXN1,
SFXN5, SIAH2, SIPA1L1, SIPA1L3, SLC25A16, SLC25A36, SLC25A37, SLC27A5, SLC30A6, SLC38A2, SLC44A5, SLC6A6, SLC7A11, SLCO2B1, SMARCC1, SMARCC2, SMG1, SMURF2, SMYD3, SNRNP70, SNRPG, SNX1, SNX29, SNX3, SNX4,
SORBS1, SORT1, SPATS2, SPG7, SPIRE1, SPPL2A, SQSTM1, SRP68, SRPK1, SRRM2, SS18, SSH2, ST7L, STAU2, STIM1, STRBP, STRN, STX12, STXBP3, SUCLG2, SUGP2, SUMF1, SUSD1, SYPL1, TAF5L,
TANGO2, TANGO6, TAOK3, TASOR2, TBC1D5, TBCA, TBL1X, TCF3, TCF7L2, TEX15, TFCP2, THOC2, THRB, TLK1, TMEM135, TMEM164, TMEM165, TMEM230, TMEM248, TMF1, TNIK, TNPO2, TOM1L1, TOMM70, TOP1,
TOPBP1, TRAK2, TRIM14, TRIM24, TRNAU1AP, TRRAP, TSEN2, TTBK2, TTL, TTLL10, TULP4, TUSC3, TXNL1, TXNRD1, U2SURP, UBE2E1, UBE2I, UBE3C, UBR3, UBXN7, UFD1, USP20, USP8, UTRN, VPS13A,
VPS41, WBP1L, WDHD1, WDR33, WDR43, WEE1, WNT5B, XPO5, XPR1, YWHAZ, ZBTB4, ZCCHC7, ZDHHC14, ZFC3H1, ZFYVE28, ZHX3, ZNF367, ZNF41, ZNF706, ZNF714, ZNFX1, ZRANB2, ZRANB3, ZYG11A

Down-regulated or lower (499):
ZNF280D, EXOC2, ARFGEF1, RHBDD1, EIF3I, FNBP4, ZC3H7A, LRP8, PLCL1, COPB1, BMAL2, POLR1B, ANGPT1, SH3GL3, NCAPD3, UGDH, AMBRA1, SLC25A1, THADA, ATP5MC3, PTPN7, IGF2BP3, CCND3, SMC4, MZT2A,
STX5, ANTXR2, SIKE1, OGA, TTF2, PRDX4, BSG, ATE1, ARID4B, FOXRED2, G3BP1, NGLY1, MEIS2, RPL12, IDE, SLK, MYL12A, XKR3, ZNF586, SUPT5H, CARS1, ZMYM4, LARP1B, SRSF4, RPL38,
FADS2, LTN1, PFKP, ELAPOR2, ITPR1, IQGAP2, UBE3A, PHKB, ZNF394, ATG7, WDR59, HBG2, NUBPL, KCNK5, ANO10, GPC5, TRAK1, POFUT1, SREBF2, LRRC59, ZNF207, RNF24, SSR3, ANAPC11, MARCHF3,
TRIM5, PTPRB, HOMER1, CAVIN1, RPS24, SLC25A21, SSRP1, AVL9, SMURF1, ST8SIA6, EXOC6, KMT5B, MRPS18B, TRIR, OCIAD1, STAT5B, ARHGAP18, PDIA6, ENTPD5, DNAJC5, HPCAL1, HSP90AA1, IGBP1, SEC31A, UBN1,
CDKAL1, COPS3, POMP, GOLPH3L, RRBP1, ITGB5, BCOR, CEP44, EVL, PRKDC, LOC112694756, NDUFAB1, ELP6, NDUFV1, DHX30, AOPEP, CD55, PBRM1, KRI1, ARL8B, EIF2S3, DPM1, ECE1, PIAS2, HNRNPC,
NUP214, RPL4, MINDY2, RASSF1, AGL, MTDH, UTP6, HNRNPF, TGOLN2, DHX9, GLG1, AGPAT4, HLCS, CADM2, NCBP1, MKI67, LRP10, TMOD3, RPL35, TBL1XR1, ABL2, SINHCAF, HSP90B1, PDIA4, TMEM116,
CTDSPL, WDR26, CFAP20DC, TET3, PTP4A2, TTC28, MFSD8, CALM1, PCM1, STAT5A, NAA15, KMT2A, SET, PARP4, KHSRP, ETFA, EPRS1, MBOAT7, ZNF251, PARK7, DDOST, OTUD5, KDELR2, CYBA, DESI2,
STYXL1, POLR1A, AHNAK, SATB2, NF1, YES1, TET1, SLC39A11, EIF3K, ARL15, ZNF3, HOMER2, TOR1AIP2, ABHD2, ZYG11B, MIA3, LARS1, FDPS, ADGRV1, SHLD2, CLASP1, TTC19, RAB28, TM9SF4, CALN1,
ZFAND3, SNRPD2, TNPO1, RYBP, AURKB, ZFPM2, BRAF, RABEPK, RAB18, HSPA9, HBE1, SLC31A1, RFWD3, ZNF609, ATXN2, LARS2, NPRL3, ENO1, P4HA1, CDK4, RAB3GAP1, ATG2B, XPO4, DUSP16, NR3C1,
YWHAQ, KDM2A, WARS1, N4BP2L2, RPL37, RNF111, VPS13D, CALR, RHOH, ATP2A3, GLUL, CAPZA1, SCAI, ZCCHC8, PFDN1, BCL2L1, UBP1, DNMT3B, GALNT11, VWDE, CALU, TENM1, RPL35A, PABPC1, ARHGAP21,
BTBD9, DIAPH3, NME1, TSC22D2, KDM3A, STON2, LRIF1, OSBPL3, NFATC3, POU6F2, PALS2, METTL8, AGAP1, UGGT2, FAM135A, MBNL1, RCC2, SLC71A2, ABTB2, PPM1G, FTL, TYW1, PIK3R4, RSRC1, CLASP2,
ST6GAL1, VPS72, DDX54, CSMD1, BACH2, TMEM117, TBC1D2B, SCARB1, SNAP29, ATP6AP1, DIAPH1, NOL9, DCAF17, LRRC8B, PRRC2A, KRT18, PTK2B, MCM3, ST3GAL2, PUM2, CDK13, ZEB2, DCHS2, HDAC8, FLNA,
CDC14A, SPTBN2, DHX8, RPS6KC1, SPG11, ATRN, DENR, XIAP, COA1, KIFC3, IGF2BP1, KANSL1, ERI1, HNRNPLL, NUCKS1, DOCK11, SH3D19, TMSB10, SLC39A10, RBM14-RBM4, CRPPA, SKIC3, HMGCR, LAPTM5, LRP12,
USP33, EDARADD, RPS20, SUPT3H, ZNF644, IGF1R, B2M, TIMELESS, DOCK9, HSPA5, FUS, ANKS1A, POLA1, CAP1, LRP5, LYN, RACK1, PTER, ACO1, SF3A3, H1-10, LIN9, ASXL2, RPS2, IARS1,
ANXA1, RAB1A, ZMYND8, TTC3, SYNRG, LSM5, TMEM123, BICRAL, KIAA0586, MFGE8, THEM4, LMNB1, TIMP1, GAPDH, DCBLD2, FKBP5, GAPVD1, POTEF, KMT2C, TAOK1, CLTC, KIFC1, PIBF1, WWOX, NIPA1,
GART, RAD17, FNDC3A, COPA, AGO2, ABCC5, VMP1, ZDHHC9, TMC6, GALNT1, FOSL1, TPI1, FAM178B, DCAF5, TPR, MBD5, ARID2, GMDS, FAF2, NUP107, SLC38A1, TLE5, SEPTIN9, NEB, DPP8,
YEATS2, CCT3, GK5, INTS6L, TPM4, PDCD6, HAUS8, SPAST, AHCYL1, CCDC88A, SAMSN1, ARHGEF12, DCAKD, ELP4, RBL1, SUPT6H, REPS1, SPATA17, YARS1, CEP295, TMEM41A, CDCP1, GATAD2A, CPED1, NUP210,
IMMP2L, ANK3, OGFOD3, CYB561A3, RMND5B, RANBP9, SRSF3, EGFL7, PSMD4, ACSL4, USP32, LDLR, SND1, TCF12, EXOC4, CENPK, MUSK, RESF1, TSEN15, TAB2, UQCRC1, EIF4B, LNPEP, CHD9, UGGT1,
SGMS1, ARF4, RHOT1, RBM10, PPIB, RPS18, INSIG1, KIF2C, GCLC, NCAPG2, SPIDR, TCP1, GSTP1, SLC3A2, ACSS2, DECR1, KIF20B, KIF4A, NOL4L, KPNB1, CNKSR3, HSPG2, TASP1, UBN2, NMU,
NFX1, MRTO4, FAM168B, MGRN1, STAT3, FNDC3B, ANAPC5, HMMR, SMARCA2, EMC8, HERC1, MAZ, CKB, TMBIM6, MAST2, JMJD1C, ABCA3, HDLBP, VDAC2, METTL2A, DARS1, ECPAS, RTF1, YBX1

Set: K562 GLESATINIB(MGCD265) 100NM 24H
